Set: APTO-253_SNU-423
Species: Homo sapiens
Database: Harmonizome dataset Tahoe Therapeutics Tahoe 100M Perturbation Atlas
Description: APTO-253 perturbation in SNU-423 cell line (Tahoe Therapeutics)
Set type: drug perturbation
Association: gene-drug perturbation associations by differential expression of gene following drug perturbation
Measurement: gene expression by RNA-seq

Increased expression (100):
- DCBLD2 (discoidin, CUB and LCCL domain containing 2)
- SMAD3 (SMAD family member 3)
- MSN (moesin)
- GPC6 (glypican 6)
- FTH1 (ferritin heavy chain 1)
- EEF1A1 (eukaryotic translation elongation factor 1 alpha 1)
- ITGA2 (integrin subunit alpha 2)
- VEGFA (vascular endothelial growth factor A)
- MYH9 (myosin heavy chain 9)
- THBS1 (thrombospondin 1)
- VCL (vinculin)
- ATP2B1 (ATPase plasma membrane Ca2+ transporting 1)
- ZSWIM6 (zinc finger SWIM-type containing 6)
- EXT1 (exostosin glycosyltransferase 1)
- MKI67 (marker of proliferation Ki-67)
- RPL3 (ribosomal protein L3)
- ENO1 (enolase 1)
- ETS1 (ETS proto-oncogene 1, transcription factor)
- RUNX1 (RUNX family transcription factor 1)
- FAM3C (FAM3 metabolism regulating signaling molecule C)
- ANKS1B (ankyrin repeat and sterile alpha motif domain containing 1B)
- CD44 (CD44 molecule (IN blood group))
- TGM2 (transglutaminase 2)
- STAT1 (signal transducer and activator of transcription 1)
- PPARD (peroxisome proliferator activated receptor delta)
- ZBTB38 (zinc finger and BTB domain containing 38)
- DUSP10 (dual specificity phosphatase 10)
- HDAC9 (histone deacetylase 9)
- EEF2 (eukaryotic translation elongation factor 2)
- PCLO (piccolo presynaptic cytomatrix protein)
- HSPA8 (heat shock protein family A (Hsp70) member 8)
- BICC1 (BicC family RNA binding protein 1)
- HIF1A (hypoxia inducible factor 1 subunit alpha)
- PLPP4 (phospholipid phosphatase 4)
- NR3C1 (nuclear receptor subfamily 3 group C member 1)
- SAMD9 (sterile alpha motif domain containing 9)
- MCL1 (MCL1 apoptosis regulator, BCL2 family member)
- CDCP1 (CUB domain containing protein 1)
- DUSP5 (dual specificity phosphatase 5)
- NFATC2 (nuclear factor of activated T cells 2)
- BCAR3 (BCAR3 adaptor protein, NSP family member)
- TXNIP (thioredoxin interacting protein)
- GALNT2 (polypeptide N-acetylgalactosaminyltransferase 2)
- FHIT (fragile histidine triad diadenosine triphosphatase)
- SPIDR (scaffold protein involved in DNA repair)
- SH3RF2 (SH3 domain containing ring finger 2)
- SPTAN1 (spectrin alpha, non-erythrocytic 1)
- ERCC6 (ERCC excision repair 6, chromatin remodeling factor)
- IFIT1 (interferon induced protein with tetratricopeptide repeats 1)
- DDX60L (DExD/H-box 60 like)
- BCL9L (BCL9 like)
- SVIL (supervillin)
- RAPGEF2 (Rap guanine nucleotide exchange factor 2)
- OAS3 (2'-5'-oligoadenylate synthetase 3)
- CREB5 (cAMP responsive element binding protein 5)
- TNIP1 (TNFAIP3 interacting protein 1)
- FAM219A (family with sequence similarity 219 member A)
- DCUN1D3 (defective in cullin neddylation 1 domain containing 3)
- MAGED1 (MAGE family member D1)
- UACA (uveal autoantigen with coiled-coil domains and ankyrin repeats)
- PHC2 (polyhomeotic homolog 2)
- IL1RAP (interleukin 1 receptor accessory protein)
- SHB (SH2 domain containing adaptor protein B)
- NR4A3 (nuclear receptor subfamily 4 group A member 3)
- ANTXR1 (ANTXR cell adhesion molecule 1)
- TFPI (tissue factor pathway inhibitor)
- OSMR (oncostatin M receptor)
- NRP1 (neuropilin 1)
- PPFIBP1 (PPFIB scaffold protein 1)
- ATG10 (autophagy related 10)
- FLNA (filamin A)
- TUT7 (terminal uridylyl transferase 7)
- SAMD4A (sterile alpha motif domain containing 4A)
- PARP9 (poly(ADP-ribose) polymerase family member 9)
- EPAS1 (endothelial PAS domain protein 1)
- MMP2 (matrix metallopeptidase 2)
- RFX3 (regulatory factor X3)
- ITGB1 (integrin subunit beta 1)
- KIF4A (kinesin family member 4A)
- HBEGF (heparin binding EGF like growth factor)
- CEP112 (centrosomal protein 112)
- VPS13B (vacuolar protein sorting 13 homolog B)
- F2R (coagulation factor II thrombin receptor)
- ENTPD7 (ectonucleoside triphosphate diphosphohydrolase 7)
- ZNF608 (zinc finger protein 608)
- MX1 (MX dynamin like GTPase 1)
- RPGR (retinitis pigmentosa GTPase regulator)
- KSR1 (kinase suppressor of ras 1)
- PRICKLE2 (prickle planar cell polarity protein 2)
- IDS (iduronate 2-sulfatase)
- ARB2A (ARB2 cotranscriptional regulator A)
- POLA1 (DNA polymerase alpha 1, catalytic subunit)
- FAT1 (FAT atypical cadherin 1)
- ACTN1 (actinin alpha 1)
- IGFN1 (immunoglobulin like and fibronectin type III domain containing 1)
- EIF5 (eukaryotic translation initiation factor 5)
- FAM120B (family with sequence similarity 120 member B)
- RHBDF2 (rhomboid 5 homolog 2)
- ZFP36 (ZFP36 zinc finger CCCH-type)
- ASPM (assembly factor for spindle microtubules)

Decreased expression (100):
VIM, SOD2, HLA-B, TPT1, GAPDH, FTL, HSP90B1, TMSB10, IER3, CADM1, MARCKS, FRMD4A, HSPA5, PGK1, TRIO, RPS24, RPS6, PTMA, CDH13, UGCG, ERO1A, NAP1L1, RBPJ, ADM, HLA-A,
FN1, WSB1, KCNMA1, RPL35A, IGFBP3, TANC2, MT2A, CANX, ZMYND8, HLA-E, RPL23, B2M, PLIN2, EIF1, DIAPH2, TMSB4X, PABPC1, PAPPA, RPL37A, UBE2E2, ATP13A3, LDHA, BTG1, RPS23, P4HA2,
NUCKS1, OGA, KDM3A, RPS12, SPAG9, WDFY1, WDR45B, RPS8, AFF3, GOLGA4, P4HA1, MORF4L2, TPM4, ELL2, GNAS, GRIN2A, RAB1A, RPLP1, QKI, ACTG1, DLG1, RPS3, NPEPPS, FRMPD4, ZNF292,
RPLP0, PDE10A, NT5C2, AKT3, SLC38A1, SPARC, TUBB, AKAP12, RPL19, RBMS3, PNRC1, RACK1, DST, UBC, CALR, KIF13A, LOX, AFF4, RAI14, RPS13, HILPDA, RPL12, MAP4, ARFGAP3, EIF2S3
